Organism: Homo sapiens
Source: Enrichr library RNAseq Automatic GEO Signatures Human
Set type: genes differentially expressed between conditions of a GEO RNA-seq study

Up-regulated or higher (249):
FCRLA, TGFA, DHRS9, AC007325.1, PRAMENP, PSAT1, PAICSP6, RNF122, RAB20, CDKN1A, STX11, POSTN, IGHV1-18, ENPEP, S100A9, TNFRSF10C, CIITA, ICAM3, VEGFA, SRGN, IGLV3-9, TMEM163, MMP25, CR1, P4HA1,
KCNN3, DENND2D, PERM1, CPEB4, IGKV2D-29, CST7, HK2, JSRP1, TP53INP1, HLA-DPA1, IL1R2, TAP1, CH17-224D4.1, IGHV3-73, TREML2, RP11-347C18.4, IGLV3-21, CTD-3088G3.8, CXCL6, GLDC, IGLV2-8, NUP210, KCNJ2, IGHJ3, ADGRE3,
RP11-343C2.9, IGHV4-59, BACE2, RBM38, SLCO5A1, P2RX1, SEMA4D, IGHV1-2, CXCR2, HLA-DRA, LITAF, PPT2-EGFL8, GIMAP5, RIPOR2, IGKC, IGHM, FBN2, IGKV1-33, BTN3A3, RNF144B, FLRT2, CLEC4E, AC011330.5, IRAG2, VNN2,
IGKV3-20, IGKV4-1, BORCS7-ASMT, IGLV7-46, P2RY13, IGHG1, SLC2A3, IGDCC4, FMC1-LUC7L2, HLA-DRB4, GYS1, MEGF10, PDLIM1, RP11-146B14.1, EFNB3, IDH2, LRRC15, CXCR1, ADCYAP1, DUSP26, CA2, SMOC1, STARD5, ST6GAL1, FGF11,
ERFE, STRIP2, IGHV4-39, LINC02694, NFE2, SELL, RFTN1, GBP5, HBA2, IGKV3-7, HCAR3, TRIM26BP, RP1-95L4.2, SYNGR2, PDK1, BANK1, IGKV1-27, IGHA1, LTA4H, SYNDIG1, IGHV3-21, BTN3A1, TGM2, MGAM, CXCL8,
GUCY2D, BCL2L11, PTCHD4, AC136616.2, IDO1, IGLC2, IGHV1-24, CCL8, PEDS1-UBE2V1, GBP1, TFRC, NOMO2, LIMK2, HLA-DOA, AC018755.18, BRD7P2, CLEC10A, PLCH1, TPD52, FCRL5, CH17-224D4.2, LILRA3, NEDD9, ARL4C, EPAS1,
EPB41, TUBA4A, CA12, RAB39B, P2RX5, PPFIA4, BTN3A2, IGKV1D-39, GVINP1, CETP, ISG20, IGLC1, CD274, KY, HBA1, INHBA, JCHAIN, ALPL, IGLV2-14, ABCG1, RP13-93L13.1, SPOCK2, SH2D1A, MYL12A, WNT5A,
EDA2R, IGLV3-27, HBB, CSF3R, ANXA6, LAD1, IGHG4, IGKV3-11, CFAP57, CITED2, IGHA2, UBE2QL1, TRANK1, CR1L, RP11-74M13.5, GLT1D1, CCL13, CYFIP2, DNAH8, TENT5C, BTG2, IGKV1-5, MCL1, COL24A1, AMPD1,
ADGRG3, RP11-162P23.2, IL32, FCGR3B, HILPDA, SMOC2, RARRES2, MXD1, CEACAM3, IGHG3, PPP1R16B, DGKI, SORL1, RASSF5, ANKRD36BP2, PIM2, TOX, HSH2D, IGKV1D-13, IGHV3-74, CH507-9B2.4, H4C2, IGHV3-48, ALPK2, TNIK,
IGLV8-61, DYSF, MMP3, XXBAC-BPG246D15.9, THBS2, TMEM63C, IGHV3-23, IGHJ4, AMPD3, AL589743.1, DOK5, IGKV2-28, NCR1, IGHG2, AC009022.1, PRKCQ, CXCR4, MZB1, PXDN, RP13-93L13.2, ACHE, FPR2, DUXAP9, AL078584.1

Down-regulated or lower (250):
RAB40A CH507-9B2.1 CRLF1 CLDN4 WDPCP BTC NUMBL PLEKHA1 TNXB SYT12 TGFBR3 OVGP1 IGSF10 SPEG HMGB3P7 TSPAN7 AKR1B10 PCSK6 GULP1 PPL SV2B EML1 PHLDB1 GRIK3 KLHL29
DMKN TMEM100 PCDHA3 GSTT1 MRAP2 HINT2P1 DIO2 SEMA3G CRYM LRRN4CL PTPN5 PDE1A MAPRE1P1 ZDBF2 CMKLR2 GATD3 DDI1 EVC2 GLIS2 FGFBP2 SAMD5 CYP26B1 CPA6 LIPC ADAMTSL3
DOCK11P1 ELN PCDHA12 GP1BB DUOX2 PCDHB2 REPS2 CROCC2 ALDH1A2 TRPC2 CAPN5 SHANK2 CLUL1 CDH12 PDGFD ZIC1 CH17-472G23.1 ITGB3 RP11-368J22.2 RERG MAL RP11-304F15.5 MGAT4C GABRA3 KRT7
CLCF1 RGMA TIMP2 NDST4 RIMKLA RASL12 DENND2B TOX3 GALNT10 MEMO1P1 TRHDE SNED1 FGF14 ZNF385B BIRC7 MYH11 PWP2 LRRC37A6P KB-226F1.4 PPP4R4 ENPP1 CLVS2 FOXC2 MUC20 MORC4
MINDY2 PKD1L3 RNF217 HMCN2 TRPS1 PRDM6 CMAHP TMEM52B OSR1 NRXN1 LYVE1 ADAMTS7 DHDH TCF23 RIMS3 SCUBE1 NALCN CDSN AHNAK2 DUOXA2 RP11-626I20.1 GLDN ADAP2 CNGA1 PLS1
TEX38 ITGBL1 SUSD5 FLNB ITGA3 PRELID3A AC116050.1 NEDD4 MROH3P GSDMA PRPH PPM1L ADCY8 SEMA3E AC092642.1 NOVA1 LRFN5 DLX4 PPFIA2 WTIP ALDH1A3 OR51Q1 IGFBP5 GRIK5 CRISPLD1
AMELX PDE1C ARL17A PHF24 KIRREL3 NTN4 AXL ADGRG2 CCN3 MAB21L3 MUC6 GPC1 CDON ROBO2 ADAMTS10 CFAP91 DUOXA1 CSPG4P12 SLC48A1 GTF2H2 RP11-673D15.9 ZIC4 GABRB2 NEBL BTBD16
TBX18 PRG4 RP11-301M17.2 TREM2 PRG2 GALNT12 GTF2H2C_2 BCAM CREB5 TREH SFTPA2 FSIP2 GLB1L2 AUTS2 LINC02881 GSTT2 FOXL1 LTBP4 RP11-597M17.3 CPNE4 RGL3 ADAMTS19 LRATD1 HNRNPA3P7 LMO2
PCDHA13 LMOD1 ADGRL3 TRMT9B CCN5 OLFM3 UST MXRA8 ZBTB7C TNFRSF11A SLC13A3 KHDRBS3 TCHH DIRC3 CRIPTO RGPD5 RP11-597M17.2 VWC2 PRKG1 SCARA3 TCF7L1 UNC5C ANP32BP3 HTR1B TM4SF19
GPC5 SERPINA6 BMERB1 CLIC5 SERPINA10 AKR1C1 SCARA5 FGL2 COLEC12 GPSM2 RP11-339B21.8 PENK CTTNBP2 TRIM2 NGFR OR2A9P LAMC3 SLC5A9 NXF3 LAMA5 RHBDL3 ZSCAN5DP REL CA13 MAP1A

Gene set: Inin Fibroblast-Like Patients Trauma GSE122616 1
Study: GSE122616
